# BRD-K67619794_2,6-difluoro-N-{4-[2,2,2-trifluoro-1-hydroxy-1-(trifluoromethyl)ethyl]phenyl}benzamide_VCAP_6.0_h_10.0_um

Organism: Homo sapiens
Source: Harmonizome dataset LINCS L1000 CMAP Signatures of Differentially Expressed Genes for Small Molecules
Set type: small molecule perturbation
Association: gene-small molecule associations by differential expression of gene following small molecule perturbation
Measurement: gene expression by L1000 assay

Increased expression (8):
CDH3, IFI6, NPY, PDLIM5, PTGDS, RARRES1, SLC16A3, TMPRSS2

Decreased expression (18):
CREB1, ACKR3, ARL4C, INSIG1, SQLE, GSTZ1, HMGCS1, MMP2, LDLR, DHCR7, NSDHL, LGALS8, CPA3, IDI1, SCD, MSMO1, 1060P11.3, TNNT1
